Organism: Homo sapiens
Source: Enrichr library LINCS L1000 Chem Pert
Set type: genes differentially expressed after treatment with a drug or compound
Resource: https://clue.io/

Up-regulated or higher (103):
ACAA2, ACKR4, ACLY, ADRA1A, AHCYL2, ALOX5AP, ANO10, AP3S2, APEH, APIP, ARHGAP33, ARID4B, ASS1, BIRC5, BLTP2, BTF3P11, CA3, CALCRL, CCDC85B, CD44, CDK10, COCH, CTTN, CYP2A7, DDB2,
DLEC1, DPF2, DTNA, DYRK1B, ECEL1, EI24, EPHB2, EPS8, FAM234B, FBXO9, FOXM1, GM2A, HAVCR1, HBB, HUNK, HUS1, ID4, IGF1R, IL16, IL22RA1, INF2, ING1, INO80B, INTS9, ITCH,
ITGB3, ITIH4, KAT7, KCNJ12, KDM4B, KHDRBS3, KIF18B, KLHL26, KLHL9, LILRB3, MAP2K2, MEIS3P1, MIS18A, MSX1, MT1G, MTMR7, NBR1, NCR1, NCR3, NPAS2, NPBWR2, NPEPL1, NPM1, NQO2, NRP1,
OXA1L, P2RY2, PKLR, PMP22, POLR2I, PPIC, PRPF18, PRY, RBCK1, REEP4, RFC5, RGS9, RPA1, RPL18, RREB1, ST3GAL6, ST8SIA3, TAF6, TALDO1, TANC2, TDRD3, TGFB3, TIAM1, UBR7, WASHC3,
WNT7A, WSB2, ZNF492

Down-regulated or lower (51):
ELOC, CAT, APOC4, CDH4, ARRB2, PTK2B, CIB2, GRIP2, DSP, ASGR2, HEG1, SLITRK2, DUSP4, BRF2, GNA11, ELAVL4, ALPK3, ELK4, DDX3X, HCG4B, MAPKAPK5-AS1, CCL18, GINS2, BBX, BRCA2,
CHD3, TBPL1, AMDHD2, DKFZP547G183, APOOL, NMT1, RAB27A, ADRA2A, SDHAF3, GDI2, CNTNAP1, G3BP2, AKT3, CBL, AVIL, C14orf93, H3C8, APOD, DUSP7, AMZ2, CALU, ADGRB3, DHX9, ABCC3, ABHD2,
RAB11FIP2

Gene list: CPC018 A549 6H-cinanserin hydrochloride-10.0
